Organism: Homo sapiens
Source: Harmonizome dataset LINCS L1000 CMAP CRISPR Knockout Consensus Signatures
Set type: gene perturbation
Association: gene-gene associations by differential expression of gene A following perturbation of gene B
Measurement: gene expression by L1000 assay

Increased expression (249):
RPS4Y1 EIF1AY AQP3 ALDH5A1 AOC1 RELB TNFAIP6 GPRC5A AUTS2 TNNT1 TCTA EFNB2 CAPG LAMP3 LITAF NR2F1 HPGD CYB561 TNFSF10 NPR3 TARBP1 CHKB PDE4B ADORA2B PCP4
FZD5 CRK PADI2 NEBL IFITM1 ANOS1 MDFIC CDCA4 TGFB1 CEACAM5 CLIC3 SGK1 ID4 NR1D2 TBX2 RGS1 BHLHE41 KDM5D MMP12 SLC16A1 TBC1D31 DAXX CSGALNACT1 SLC4A4 PIP5K1B
KAZN BASP1 CELSR1 TPM4 BCL3 FCGR2A CA2 HOPX CXCL3 RAP2A RIDA ADI1 IFIT3 PTTG1 ZBTB38 PCYOX1 VAV3 ZBED1 PPBP AHCYL2 MARCKS KRT13 PNMA2 FOXG1 NUDT21
IFIT1 SPATS2L MSLN MSMO1 S100P ZYX CEACAM6 GPR183 ENC1 DDX3Y ITGA6 PPP2R2B RBM47 CLU KCNQ1 ITGB2 SCO2 ACSF2 STOM EPHA4 SUCLG2 TDP2 CLIC5 RAI14 ST6GALNAC2
ZKSCAN1 GAS1 MID1 FGFR3 SCGB1A1 TRIP6 C1QBP SLC1A3 DAPK1 SCD COX5B ACO2 CCNG1 HOMER1 ACYP2 SIRT3 PKM USP7 RBMS1 NRIP1 KRT6A HACD3 KCNJ15 SLC14A1 KLK6
SIK1 RPL26L1 SLC47A1 LEPROTL1 KCNJ2 KRT23 CA12 TNFAIP3 CYCS AMACR GLUL ETHE1 TYMS APOLD1 DNAJB9 IMPA2 PTGES PGAM1 IL1RN CX3CL1 INAVA CCN2 GJA1 SPIN1 C5AR1
SRI KLF5 TIMM9 CSF2RB USP9Y IARS2 MED13 CDH6 UBR7 CLCA4 SKIC8 PARM1 IFIT2 SPARC CTSB SYNJ2 OPA1 NPY1R PLXND1 AVPI1 ZNF274 FERMT1 TDRD7 ACOX2 ITM2C
ITGB4 CYC1 ST6GAL1 OLR1 TPSAB1 CA4 PRR5L NEFH GUCY1B1 ACE2 ELF3 PAQR6 SUB1 SOX9 OASL CASP2 COL11A1 CDS1 SPRR3 MSRA SGPP1 MS4A4A SMARCD3 NOTCH1 TIMM17A
AKR1B1 TNFRSF10B SH3BP4 LOX LCP2 DSP SLC2A3 MEF2C CALML4 NHS FCGBP TLK2 ARPC5 CAB39 SMAD6 PRKCQ FAM107A LMO3 SCARA3 CLEC7A MUC16 HERC5 GPSM3 EMP1 CFLAR
LZTFL1 FAM30A TOMM20 LYRM2 OAS3 MET LYPLA1 PMP2 CNPY3 HPGDS CNOT3 ATP1B3 CAVIN2 SATB2 AKIRIN1 ALDH3B1 SPINK5 MLEC RABGAP1 PIN1 CDC42EP4 RC3H2 FZD1 PIMREG

Decreased expression (249):
XIC, MAGEA3, NEAT1, NNMT, REXO2, CILP, ALB, BAX, AHNAK, VNN1, PPP2R1B, G0S2, MAOB, PLIN2, TFF3, SFRP1, SIDT2, ZW10, GULP1, HAL, AEBP1, PTBP2, ARMCX6, IKZF1, FGFR1,
HYOU1, ALDH1A1, AMIGO2, CHORDC1, HOXC6, APOB, PLAAT3, STT3A, GBP2, ZMYM2, PICALM, TRIB3, KCTD12, NCALD, SPON2, TLE1, THYN1, ABCA8, CADM1, AKR1B10, TCN1, NPTX2, VTCN1, PDIA3, H1-0,
DDX10, DPT, AGR2, LYZ, MGLL, PDGFC, TACSTD2, PXDN, TTC17, ACAT1, CD40, MRE11, TFF1, SPINK1, CROCCP2, CRP, ARID4A, ZNF83, MFAP2, THBS2, PDGFRA, HIRA, EI24, HSPA1A, DPAGT1,
HNRNPA0, C4BPA, SMCO4, RARRES2, MPO, THBS4, TRAPPC4, SC5D, AXL, APOC3, LAMP5, FEZ1, SOBP, VPS13C, MGP, YIF1A, NAA40, TTR, FADS3, GPX3, HSD17B2, SLC12A2, ACSL1, NAV3, APOH,
ACAD8, CD36, RPL10, TAX1BP1, RNPS1, MED17, CEP57, SPRED2, CES1, CASP4, TLR4, FNDC3A, UBE4A, SRP54, PRSS3, ARMCX2, MOCOS, PTS, BIRC2, AHSG, SRSF11, MAGEA12, AKR1C1, ORM1, ADGRG6,
ANXA10, DEPP1, MLPH, UBR4, HTRA1, RHOB, NPM3, SCGB1D2, TPP2, HMOX1, EDN3, FMOD, TMEM135, HOXC10, BACH2, DNAJC12, TAF1D, ADH1B, DNAJA3, SCGB2A2, ZBTB20, EIF5A, COMP, ATP5MG, RAD23B,
COL15A1, POLR2D, AKR1C3, PLIN1, APOD, FRY, INPP4B, AZGP1, REG1A, MARCHF6, CTSG, TSPYL2, CENPE, USP3, PLA2G2A, RBM26, SLC75A1, POLR2G, TM4SF4, AKAP12, SDF2L1, ZBED5, PPM1B, IKBKE, SMARCA1,
ZDHHC17, SRPRA, EPCAM, SGCD, BST2, GPRASP1, NOTCH2NLA, PUS3, ACTG2, P2RX5, PFN2, ALDOB, NUMA1, ARMCX1, AASDHPPT, CHKA, GUSBP3, EEF1A2, NCAPD3, ANXA5, SUCO, MT1E, TMEM131L, ANKRD49, CCDC86,
LEF1, MSANTD2, PNISR, ARCN1, VPS72, ZCCHC2, CIDEA, KDM6A, SCAF4, TMEM258, DDAH1, CIDEC, PHF21A, FXR1, APOA1, MARCHF3, DLK1, NKAPD1, KMT2A, CYP2C9, SUSD4, ARHGAP29, CTSZ, MAFB, NAXD,
JAM3, FAM111A, DHRS2, MDK, NEMF, ARHGEF40, FANCL, NPRL2, TIMM8B, FAM13B, LINC00623, COX7A1, ALG8, DCHS1, SRRM2, SIK3, FSTL1, AP1S1, RBM7, AKR1C2, MCOLN1, CDK11A, STX18, ATM

Set: GSTP1
glutathione S-transferase pi 1. Glutathione S-transferases (GSTs) are a family of enzymes that play an important role in detoxification by catalyzing the conjugation of many hydrophobic and electrophilic compounds with reduced glutathione. Based on their biochemical, immunologic, and structural properties, the soluble GSTs are categorized into 4 main classes: alpha, mu, pi, and theta. This GST family member is a polymorphic gene encoding active, functionally different GSTP1 variant proteins that are thought to function in xenobiotic metabolism and play a role in susceptibility to cancer, and other diseases. [provided by RefSeq, Jul 2008] (NCBI Entrez Gene Database, 2950)
Link: https://ncbi.nlm.nih.gov/gene/2950
